# ASC-J9

Organism: Homo sapiens
Source: Enrichr library LINCS L1000 Chem Pert Consensus Sigs
Set type: genes differentially expressed after treatment with a drug or compound
Resource: https://maayanlab.cloud/sigcom-lincs/#/Download

Up-regulated or higher (246):
ABCC2, ACACA, ACTC1, ADAMTS5, ADGRG2, ADGRL2, AGAP1, AKR1B10, AKR1C1, AKR1C2, AKR1C3, ALDH3A2, ANK2, APEX1, ARPP19, ASNS, ASPA, ASS1, ATF4, ATP1A2, AZGP1, BAG1, BHMT2, BRIX1, C1QB,
C1R, C1S, C4BPB, CAP2, CAPN2, CCDC86, CCL2, CCL8, CCNB1, CD14, CD163, CDA, CDO1, CELF2, CHAC1, CHI3L1, CHN2, CITED1, CLCN4, CLPX, CNDP2, COG5, COL3A1, COL6A3, COLEC12,
CP, CTH, CTSH, CTSL, CXCL13, CXCL14, CXCL9, CYP26B1, DCLK1, DDIT3, DDX10, DDX39A, DEGS1, DHDDS, DKC1, DLD, DNAJA3, DPAGT1, DPP4, DROSHA, DYNC1H1, EIF3B, EIF5, ELOVL5, ELP1,
ENOPH1, EPB41L3, ESF1, EXT1, FEN1, FGL2, FKBP11, FLG, FLRT2, FMOD, FUT1, GABRE, GAL, GAP43, GATAD2A, GBP1, GBP2, GCLM, GCNT3, GLA, GLCE, GPER1, GSTA4, GZMA, HEATR1,
HIRA, HMGCS1, HMOX1, HNMT, HOMER2, HOXC6, HP, HSPA5, HSPA9, HSPB8, ICE1, IFI44L, IFRD1, IGFBP1, IGFBP4, IL11RA, IRS1, ISLR, JMJD6, KAZN, KCND3, KIF1B, KIF20A, KLK6, LAMA4,
LCK, LMO4, LPCAT1, LRIG1, LUC7L3, MAFB, MAOB, MAPK6, MFAP4, MID1, MLPH, MOCOS, MPPED2, MRPL9, MRPS16, MRPS30, MTRR, MTUS1, MYOF, NAV2, NAV3, NBPF10, NDUFAF4, NEFH, NELL2,
NGDN, NOP56, NOTCH2NLA, NRCAM, NTS, NVL, NXN, OGT, OLFM1, OLFML2A, OLFML3, OSR2, OXA1L, P3H2, PAGE4, PCLAF, PCNA, PCSK5, PGF, PI15, PIK3C2B, PIR, PLAAT3, PLAAT4, POLE2,
POLR3G, PROCR, PRPH, PSAT1, PTGDS, PWP1, RABGGTB, RAD23B, RARRES2, RBM26, RBP1, RET, RGL1, RGN, RND3, RPL10, RPRD2, RRP15, RTN2, RUFY3, RXRA, SCAF4, SCG2, SDF2L1, SERPINB2,
SERPINB4, SERPING1, SFN, SHOX2, SLC1A3, SLC2A6, SLC39A6, SLC7A1, SLCO1B3, SLN, SNCAIP, SOX13, SPON2, SQSTM1, SRRM2, STAB1, STAM, STC2, STMN2, SUV39H1, TAF9, TBCE, TBL1X, TDO2, TEAD1,
TMEM164, TMEM176A, TMEM176B, TNC, TRAPPC3, TRIB3, TRIM36, TRIO, TYMS, UBR4, UCK2, UGDH, USP48, VCPKMT, WASL, WSB1, YAP1, ZDHHC6, ZIC1, ZMAT4, ZNF106

Down-regulated or lower (245):
ACP5, ACSM3, ADAMTS1, ADD3, AHSP, ALCAM, ALDH5A1, ALDOA, AMIGO2, ANXA1, APOLD1, AQP1, AQP3, AREG, ATRAID, BEX4, BMP6, BNIP3L, CALCRL, CAPNS1, CAVIN2, CCDC28A, CCN2, CCNG1, CD200,
CD52, CD59, CD74, CD9, CDC42EP3, CDH1, CDKN1A, CDKN1B, CEACAM6, CEBPD, CHMP1B, CIRBP, CKB, CLDN3, CLDN8, CNN2, COX5B, COX6B1, CPA3, CRIP2, CSGALNACT1, CTSO, CTSS, CXCL12, CXCL2,
CXCL3, CYP4B1, CYTIP, DALRD3, DDIT4, DEFB1, DLK1, EAPP, EFCAB14, EIF5A, ELK3, ELMO1, EPCAM, ERBB4, EVI2A, EXOSC4, FABP4, FAM171A1, FAR2, FGFR3, FHL1, FOLR1, FOSB, FSCN1, FZD6,
GADD45B, GAS6, GCA, GGH, GNAI1, GNAS, GPI, GREM1, GTPBP8, HBB, HDAC9, HLA-DRB1, HMGCS2, HMGN3, HSBP1, HSPB1, ICA1, ID1, ID3, ID4, IDH2, IL7R, INHBA, ISYNA1, ITM2C,
JCHAIN, KCNJ15, KCNJ16, KIF2C, KLF2, KRCC1, KRT18, KRT19, KRT20, KRT5, KRT8, LAMP3, LBH, LEFTY1, LGALS1, LIMS1, LMBRD1, LTF, LXN, LY75, MAGEA12, MAGEA3, MAGEA6, MAL, MARCKS,
MARCKSL1, MDK, MEF2C, METRN, MFAP3L, MICAL2, MLF1, MMP7, MPO, MSMO1, MYCL, NDRG1, NEBL, NEDD9, NGRN, NKX2-1, NPC2, NR4A1, NR4A2, NRGN, NT5E, NTRK2, OLFM4, OXTR, P4HA1,
PADI2, PDCD4, PDE4B, PDGFC, PDK4, PDP1, PELI1, PFKL, PIGP, PIP5K1B, PKM, PNRC1, POLR2I, POMZP3, PPBP, PPOX, PPP1CB, PRKD3, PROM1, PSCA, QPCT, RASA4, RASGRP3, RCAN1, REL,
RELB, RGCC, RGS1, RGS2, RHOB, RIPOR2, RPA3, RPS5, RRAGD, S100A7, SCGB1A1, SCNN1A, SDC4, SELENOW, SERPINE2, SESN1, SFRP1, SGK1, SH3BGRL, SH3YL1, SIK1, SINHCAF, SIRT3, SKAP2, SLC1A1,
SLC22A4, SLC2A4RG, SLC39A4, SLC39A8, SNCA, SOSTDC1, SP100, SPARC, SPINT2, SPP1, SPRR3, ST14, STXBP2, SULF1, TBC1D1, TFPI2, TGFB1, THBS1, TMEM14B, TMEM50B, TMT1A, TNFAIP3, TNIP1, TRIM28, TSC22D1,
TSC22D3, TSPAN13, TTC3, TUBA1A, TXNIP, UBE2G2, UBE2M, UPK1B, VCAN, VTCN1, WFDC2, YPEL5, ZBTB18, ZBTB38, ZFP36L2, ZNF264, ZNF331, ZNF395, ZNF467, ZSCAN18
